Ezh2 (DataSet_11_341)
Mus musculus, KnockTF

Method: differential expression after knockdown or knockout of a transcription factor or cofactor; direction is not given

Most changed genes, in the source's order (200):
Pilrb1, Plcxd1, Oas1e, Tmem212, Zar1, Nrxn3, 1810062G17Rik, Cyp3a59, Krt27, Gjd3, Chrm2, C1ql1, Nme3, Speer4b, Ugt1a5, Ttc39d, 4930444M15Rik, 2210408F21Rik, Slco5a1, Myo1h, Serpinb1b, Prl6a1, Rbm11, Fam163b, Adarb2,
4930578M01Rik, Snora21, Il20ra, H2-M5, Tex22, Galnt9, Retnlg, Mypn, Lonrf2, Kcnmb4, Kctd8, Tmem95, Tcf21, Il25, Cthrc1, Snord7, Zfp389, Gm14305, Rln1, Ddx4, Galr2, Nobox, Lix1, Cldn20, Itga8,
Scgb3a1, Grm6, Serpinb1c, Abcd2, Fam124b, 2310005A03Rik, Itih3, Ace3, Prl7d1, Zmynd12, Fancd2os, 6030468B19Rik, C130060C02Rik, Ccl11, Gata2, Abhd16b, Synb, Gabra1, Vsx2, Psca, Mgat5b, Vmn2r96, Ttll6, Cdc50c, Foxs1,
Gm973, Apof, Mgl2, Tmem213, Igf2bp1, S100a8, Kcns1, Vmn1r192, Gprin2, Sprr2a1, Snx31, Gm10754, Fbxl7, Slc47a2, Angptl1, Sox10, Dhh, Slfn3, Shisa9, Cyp2j8, Aoah, B3galt1, 9630001P10Rik, Fbxo39, Nxph1,
9330111N05Rik, Qrich2, Matn3, Hus1b, B130006D01Rik, Cidea, Gm6034, 9230112D13Rik, Selp, Cct8l1, Gfra2, Tmc1, 4933438K21Rik, Colec11, D930032P07Rik, Ect2l, Tlr11, Lgi3, Sfrp4, Ranbp17, Wnt8b, Bpifc, 4930590J08Rik, Pcdhb2, St6gal2,
Lama2, Bdkrb1, Cphx1, Sorcs1, Smtnl1, Cimip5, Tas2r143, Tnfsf11, Pi15, Wnt10a, 2610028H24Rik, Ppp1r3g, Grik2, Vstm4, Mb, Retnla, F420014N23Rik, Grin2a, Gp1ba, H2-M9, Serpina3a, Esrrb, Mfap5, Trp63, Ucma,
Grxcr2, Ly6c1, Myct1, Nr2f1, 4930579G18Rik, Ahsg, Fhod3, 4932435O22Rik, Bhlhe23, Ppp1r42, Cdhr1, Aox3, Alpk2, Popdc1, Txlnb, Tal1, Pgam2, Idi2, Fam187a, Tnfsf4, Atp6v1c2, Arl9, Zp1, A330041J22Rik, A930009A15Rik,
Nrxn1, Iglon5, Syt15, Treml6, Fmn2, Gcgr, A630001G21Rik, Ppy, Tgm7, Gm5134, Creb5, Lrrc15, Apoa2, Daw1, Gm11762, Olig1, Bpifb1, Icam2, D630023F18Rik, Ntrk1, Gstt4, Lrrc9, Ano4, 1700007P06Rik, A830009L08Rik
